Organism: Homo sapiens
Source: Enrichr library LINCS L1000 Chem Pert Consensus Sigs
Set type: genes differentially expressed after treatment with a drug or compound
Resource: https://maayanlab.cloud/sigcom-lincs/#/Download

Up-regulated or higher (244):
A2M ABLIM1 ACKR1 ADIRF AGR2 AHCYL1 AKR1C1 AKR1C2 AKR1C3 ALDH1A1 ANGPTL2 ANK2 APOA1 APOB APOD AQP1 ARHGAP29 ASCL1 ASS1 ATN1 AZGP1 BBOX1 BCL2L1 BEX3 C1QA
C1R C1S C3 CBX1 CCN1 CCN2 CD79A CDC25B CDH1 CDK18 CDS1 CEACAM6 CES1 CH25H CHAC1 CHI3L2 CHRDL1 CILP CIT CLDN3 CLDN7 CLEC3B CLIC4 CLU COL15A1
COL9A2 COL9A3 CPA3 CPE CPNE1 CRABP1 CRABP2 CTSK CXADR CXCL14 CYB5A CYP4B1 DAB2 DCLK1 DDAH1 DHCR24 DKK1 DLC1 DLK1 DPT DPYSL2 DRAM1 DSP EEIG1 EGFL6
EIF1AX ELF5 ELN ENPP2 EPCAM EPHX1 EPS15 ESRP1 ESRP2 EXPH5 F13A1 FABP7 FAM107A FBLN5 FBXO2 FKBP9 FMO1 FMOD FOLR1 FOXJ3 FRZB GAB2 GABRP GATA3 GOLM1
GPC3 GPX3 GSN GSTA1 HACD3 HILPDA HMGCS1 HPGD HSP90B1 HSPB8 IFI27 IFT57 IGF1 IGFBP4 IL17RB IPO13 ISLR ITIH5 KAZN KCNK3 KIF5B KLK5 KLK7 KRT15 KRT19
KRT23 KRT7 LAPTM4B LGMN LMO3 LUM MAF MAP7 MBNL2 MBP MECOM MFAP2 MFAP4 MFAP5 MGAM MGP MMP2 MMP3 MSH6 MSLN MSMO1 MTUS1 MYLIP MYO1B MYO6
MYOF NEBL NFATC3 NFIB NIT2 NKX2-1 NNMT NUP133 ORM1 OSR2 PADI2 PALMD PARP2 PDCD4 PDGFRA PEG10 PELI1 PERP PHYH PIR PLPP3 PLTP PMP22 POSTN POU2F2
PPL PRSS12 PRSS8 PTGIS PTPRN2 PUDP PVALB RAB25 RET RETREG1 RHOD RNASE1 RND3 RUNX1 S100A14 SCD SCGB1A1 SCGB1D2 SCGB2A1 SCGB2A2 SCGN SEH1L SELENOP SERPINA3 SERPINA6
SERPINB5 SERPING1 SFRP4 SFTPB SH3YL1 SLC26A2 SLC2A3 SLC6A3 SLPI SMC1A SPARCL1 SPINK1 SPINK5 SPINT2 STAM STAT3 STC2 STK39 STOM STXBP2 SWAP70 SYBU TACSTD2 TF TFAP2C
TFF3 TFRC TGFBR2 THBS4 TM9SF3 TMEM41B TPPP3 TPSAB1 TPSB2 TRIM2 TSPAN6 TTC39A VAMP8 VPS4B VWF WEE1 WNK1 YES1 ZNF552

Down-regulated or lower (243):
ACTN1, ADA2, ADAM19, ADM, ADO, AIM2, AKR1B1, ALOX5, AMPD1, AP1S2, APOBEC3A, APOBEC3G, APOC1, AQP9, ARPC1B, ATP5F1D, ATP5MC2, ATP8A1, BACH1, BCAT1, BCHE, BCL2A1, BIRC3, BST2, C5,
C5AR1, CADPS2, CCL20, CD200, CD86, CD93, CDC37, CDH2, CDH6, CDO1, CEMIP2, CFD, CHST15, CHST7, CHSY1, CITED2, CLEC11A, CLEC4A, CLEC5A, COCH, CSAD, CSGALNACT1, CSNK1E, CSPG5, CSRP1,
CST1, CSTA, CTH, CTSB, CTSS, CTSZ, CUX1, CUX2, CXCL11, CXCL3, CXCL5, CXCL8, CYBA, CYBB, DAPK1, DDX3Y, DEFB1, DEGS1, DENND5A, DEPTOR, DMTF1, DMXL2, DNMT1, DSE, EDNRB,
EEF1A2, EHBP1L1, EIF1AY, EIF3G, EIF5A, ELANE, ENGASE, FCER1G, FCN1, FGD6, FGR, FOXG1, FXYD5, FYB1, G0S2, GATM, GLIPR1, GOLGA8A, GPC4, GPR183, GPRASP1, GPX1, GSPT2, GYPC, HBB,
HDAC9, HIC2, HMG20B, HMGA1, HSPA2, ICAM1, ICAM2, IFI30, IFNAR2, IGSF6, IL10RA, IL15, IL1RN, ING2, IRF7, ITGA5, ITGAM, JMJD6, KCNN2, KCTD5, KDM5D, KIAA0930, KLF10, KLHL21, KYNU,
L1TD1, LEF1, LEFTY1, LILRA2, LPAR6, LSM7, LY86, LYPD1, LYZ, LZTS1, MAFB, MAN2B1, MAP3K8, MARCKSL1, MCOLN1, MMD, MMP12, MPP1, MPPED2, MRPS2, MT1G, MYO10, NCF2, NETO2, NFE2L3,
NID2, NMU, NOTCH2NLA, NPTX2, NREP, NRGN, NSG1, NUDT11, OLFM1, OPN3, PAEP, PAN2, PCDH8, PHACTR1, PHLDA1, PIEZO1, PLAC8, PLAT, PLAUR, PLCB1, PLEKHO1, PMEPA1, POLR2I, PPBP, PPP2R3C,
PRKAR2B, PRKCA, PRKD1, PTGER2, PTPRE, QPCT, RFC2, RGS20, RGS4, RHOBTB1, RIPOR2, RPL36, RPS4Y1, RTN3, S100A12, S100A2, S100A8, S100A9, SACS, SALL1, SAMHD1, SCG5, SCML1, SELL, SERPINB2,
SERPINB9, SESN1, SH2B3, SLC16A1, SLC23A2, SLC44A4, SLC4A4, SORBS1, SPATA20, SRC, SST, STAT4, TBC1D1, TBC1D8, TCEAL2, TCIRG1, TFPI2, TGFBI, THSD7A, THY1, TLK2, TLR4, TMEM158, TNC, TNFAIP2,
TNFAIP8, TNFRSF9, TOX3, TPM2, TPST2, TRIB2, TSPAN31, TUBA4A, TXNDC9, UBE2D1, UCHL1, USP9Y, VCAN, VEGFC, XAF1, ZCCHC14, ZEB2, ZYX

Gene list: SA-1919551
